Organism: Homo sapiens
Source: Enrichr library LINCS L1000 Chem Pert
Set type: genes differentially expressed after treatment with a drug or compound
Resource: https://clue.io/

Up-regulated or higher (146):
- EHD1 (EH domain containing 1)
- COL1A1 (collagen type I alpha 1 chain)
- CTF1 (cardiotrophin 1)
- REG1CP (regenerating family member 1 gamma, pseudogene)
- HIP1R (huntingtin interacting protein 1 related)
- DAG1 (dystroglycan 1)
- NPTN (neuroplastin)
- ABCA3 (ATP binding cassette subfamily A member 3)
- IRS1 (insulin receptor substrate 1)
- ENTREP3 (endosomal transmembrane epsin interactor 3)
- HNRNPAB (heterogeneous nuclear ribonucleoprotein A/B)
- ARHGAP22 (Rho GTPase activating protein 22)
- KIF5C (kinesin family member 5C)
- CORIN (corin, serine peptidase)
- BMP10 (bone morphogenetic protein 10)
- ERG (ETS transcription factor ERG)
- FOXRED2 (FAD dependent oxidoreductase domain containing 2)
- CHEK1 (checkpoint kinase 1)
- GLRX3 (glutaredoxin 3)
- RBM15B (RNA binding motif protein 15B)
- CFH (complement factor H)
- POLE2 (DNA polymerase epsilon 2, accessory subunit)
- ATXN10 (ataxin 10)
- BARX1 (BARX homeobox 1)
- PRAF2 (PRA1 domain family member 2)
- MPIG6B (megakaryocyte and platelet inhibitory receptor G6b)
- RHOV (ras homolog family member V)
- ACTL7A (actin like 7A)
- KLHL21 (kelch like family member 21)
- CA4 (carbonic anhydrase 4)
- GAPDH (glyceraldehyde-3-phosphate dehydrogenase)
- ATN1 (atrophin 1)
- ANK2 (ankyrin 2)
- NR4A1 (nuclear receptor subfamily 4 group A member 1)
- C5 (complement C5)
- DICER1 (dicer 1, ribonuclease III)
- PTK2B (protein tyrosine kinase 2 beta)
- CD28 (CD28 molecule)
- PLS1 (plastin 1)
- CCDC144A (coiled-coil domain containing 144A)
- ADCY2 (adenylate cyclase 2)
- BCL10 (BCL10 immune signaling adaptor)
- ABHD2 (abhydrolase domain containing 2, acylglycerol lipase)
- DMWD (DM1 locus, WD repeat containing)
- DPT (dermatopontin)
- SMC1A (structural maintenance of chromosomes 1A)
- FERRY3 (FERRY endosomal RAB5 effector complex subunit 3)
- ACTG1 (actin gamma 1)
- MYG1 (MYG1 exonuclease)
- CTSB (cathepsin B)
- GRID2 (glutamate ionotropic receptor delta type subunit 2)
- FBXO9 (F-box protein 9)
- CDC45 (cell division cycle 45)
- ALDH7A1 (aldehyde dehydrogenase 7 family member A1)
- HNF4G (hepatocyte nuclear factor 4 gamma)
- NTRK2 (neurotrophic receptor tyrosine kinase 2)
- ADCYAP1 (adenylate cyclase activating polypeptide 1)
- CCNA2 (cyclin A2)
- NQO2 (N-ribosyldihydronicotinamide:quinone dehydrogenase 2)
- AKR1B1 (aldo-keto reductase family 1 member B)
- PRKAG2 (protein kinase AMP-activated non-catalytic subunit gamma 2)
- RUVBL1 (RuvB like AAA ATPase 1)
- APEH (acylaminoacyl-peptide hydrolase)
- APBA1 (amyloid beta precursor protein binding family A member 1)
- ACSF2 (acyl-CoA synthetase family member 2)
- UBE2C (ubiquitin conjugating enzyme E2 C)
- DPM2 (dolichyl-phosphate mannosyltransferase subunit 2, regulatory)
- AKR1C2 (aldo-keto reductase family 1 member C2)
- CEP76 (centrosomal protein 76)
- AP2S1 (adaptor related protein complex 2 subunit sigma 1)
- CCHCR1 (coiled-coil alpha-helical rod protein 1)
- SYK (spleen associated tyrosine kinase)
- DNMT3L (DNA methyltransferase 3 like)
- ASRGL1 (asparaginase and isoaspartyl peptidase 1)
- APOOL (apolipoprotein O like)
- NOTCH1 (notch receptor 1)
- ADAR (adenosine deaminase RNA specific)
- HSD17B11 (hydroxysteroid 17-beta dehydrogenase 11)
- GRIK1 (glutamate ionotropic receptor kainate type subunit 1)
- AGO2 (argonaute RISC catalytic component 2)
- ANPEP (alanyl aminopeptidase, membrane)
- ALX3 (ALX homeobox 3)
- BAZ1B (bromodomain adjacent to zinc finger domain 1B)
- CAP1 (cyclase associated actin cytoskeleton regulatory protein 1)
- APOE (apolipoprotein E)
- CELSR3 (cadherin EGF LAG seven-pass G-type receptor 3)
- CTBP2 (C-terminal binding protein 2)
- ABCA5 (ATP binding cassette subfamily A member 5)
- CYP51A1 (cytochrome P450 family 51 subfamily A member 1)
- FOXI1 (forkhead box I1)
- AMACR (alpha-methylacyl-CoA racemase)
- SNCA (synuclein alpha)
- ASPN (asporin)
- PRP4K (pre-mRNA processing factor kinase PRP4K)
- ARHGAP19 (Rho GTPase activating protein 19)
- POLD4 (DNA polymerase delta 4, accessory subunit)
- ALG12 (ALG12 alpha-1,6-mannosyltransferase)
- GET1 (guided entry of tail-anchored proteins factor 1)
- MNAT1 (MNAT1 component of CDK activating kinase)
- THAP11 (THAP domain containing 11)
- DLEC1 (DLEC1 cilia and flagella associated protein)
- CD6 (CD6 molecule)
- ABCA6 (ATP binding cassette subfamily A member 6)
- HDAC6 (histone deacetylase 6)
- MTCL1 (microtubule crosslinking factor 1)
- ATP2C1 (ATPase secretory pathway Ca2+ transporting 1)
- IL15 (interleukin 15)
- CCL25 (C-C motif chemokine ligand 25)
- DDIT4 (DNA damage inducible transcript 4)
- BHLHE40 (basic helix-loop-helix family member e40)
- CSGALNACT2 (chondroitin sulfate N-acetylgalactosaminyltransferase 2)
- SLC14A2 (solute carrier family 14 member 2)
- COPS7A (COP9 signalosome subunit 7A)
- MAGOHB (mago homolog B, exon junction complex subunit)
- ABCA4 (ATP binding cassette subfamily A member 4)
- ARIH1 (ariadne RBR E3 ubiquitin protein ligase 1)
- DAP (death associated protein)
- AOX1 (aldehyde oxidase 1)
- COQ8A (coenzyme Q8A)
- NOSIP (nitric oxide synthase interacting protein)
- H4C4 (H4 clustered histone 4)
- BCKDK (branched chain keto acid dehydrogenase kinase)
- GFRA2 (GDNF family receptor alpha 2)
- MAIP1 (matrix AAA peptidase interacting protein 1)
- HEMK1 (HemK methyltransferase 1, mitochondrial release factors N(5)-glutamine)
- ADAM23 (ADAM metallopeptidase domain 23)
- GYS1 (glycogen synthase 1)
- SMNDC1 (survival motor neuron domain containing 1)
- IKBKB (inhibitor of nuclear factor kappa B kinase subunit beta)
- CEP83 (centrosomal protein 83)
- CARMIL1 (capping protein regulator and myosin 1 linker 1)
- KIF15 (kinesin family member 15)
- FSCN1 (fascin actin-bundling protein 1)
- ADH5 (alcohol dehydrogenase 5 (class III), chi polypeptide)
- CHMP1B (charged multivesicular body protein 1B)
- IKBKE (inhibitor of nuclear factor kappa B kinase subunit epsilon)
- DHTKD1 (dehydrogenase E1 and transketolase domain containing 1)
- GTF2H3 (general transcription factor IIH subunit 3)
- GPATCH1 (G-patch domain containing 1)
- VWA7 (von Willebrand factor A domain containing 7)
- CCR9 (C-C motif chemokine receptor 9)
- CAPN10 (calpain 10)
- CCDC91 (coiled-coil domain containing 91)
- JPT2 (Jupiter microtubule associated homolog 2)
- EPOR (erythropoietin receptor)
- RFPL2 (ret finger protein like 2)

Down-regulated or lower (48):
ATP5MJ CFLAR LYRM1 CACNA1I MAPKAPK2 POP4 C22orf31 DDX3X KIAA0753 PAFAH1B3 BAHD1 IL16 ZNF821 ID3 STAT5B GTF2E2 CYP2A7P1 AASS USP6NL COL6A1 CRYZ ADGRB1 CHD3 TP53BP1 CD1E
B3GALT1 DDX19A ZMYM2 TBC1D15 ARL1 CXCR4 APAF1 GORASP2 PPIA STK39 CCDC59 RECK TERF2IP CYTL1 CCNC ACOX1 ELOC PRCP PSMG1 C11orf71 BTK ACOT7 SNTB2

Gene set: CPC006 HA1E 6H-niclosamide-10.0
